Organism: Rattus norvegicus
Source: Enrichr library TG GATES 2020
Set type: genes differentially expressed in rat or human cells and tissues after a compound
Resource: https://toxico.nibiohn.go.jp/english/

Genes (243):
Acsm2, Adipor2, Adora2b, Adra2b, Alas2, Aldh1b1, Alox15, Anxa3, Arhgap30, Arhgdib, Arhgef26, Arhgef3, Arl6, Atxn7l1, BCL2A1A, Bcl2l1, Bhlhe40, C1qb, Capg, Cav2, Ccdc117, Ccl3, Ccl4, Ccl6, Ccna2,
Ccnb2, Cd300a, Cd5l, Cd68, Cdc25b, Cdca3, Cdkn2aip, Cdkn3, Cep70, Chmp4c, Cmpk2, Cry1, Csf1r, Csnk2a1, Ctss, Cxcl10, Cyb561a3, Cyba, Cyp7a1, Dact2, Dll1, Dph5, Dram1, Dtx4, Elf1,
Elovl6, Fabp5, Fam117b, Fasn, Fbxl17l1, Fcgr3a, Fitm2, Fmo3, Foxa3, Foxo3, Fxyd2, Fzd1, G0s2, Gadd45a, Gca, Glyctk, Gnb5, Golm1, Gpam, Grem2, Gzma, Hbb-b1, Hbs1l, Hck, Herc6,
Hjv, Hook3, Hopx, Hsd17b7, Hspa4l, Hyls1, Icam1, Id2, Ier3, IFI211, Ifit1, Ifit3, Igfbp1, Igsf6, Il6st, Il7, Inhbe, Ip6k2, Irf2bp2, Irf7, Irs2, Irs3, Isg15, Itga6, Itgal,
Itgb2, Kcnk5, Kif11, Klf3, Klf4, Klf6, Klf9, L3hypdh, Lcn2, Lcp1, Lgals3, Lgalsl, LOC100366216, LOC100909928, LOC100911030, LOC100911033, LOC102549203, LOC102550246, LOC102553917, LOC102555377, LOC501038, Lpp, Lrig3, Lrp3, Lrtm2,
Lurap1l, Ly6e, Mcpt1, Mest, Mex3b, Mfsd2a, Mgll, Mid1ip1, Mmp24, Mpeg1, Ms4a6a, E2f2, Mt2, Mtmr7, Mvd, Mx1, Mx2, Dtnb, Nampt, Napsa, Net1, Nkiras1, Nrros, Nuf2, Nusap1,
Oas1a, Oasl2, Onecut1, Osbpl11, Otub2, P2ry2, Pclaf, Pde4b, Pdk1, Pdp2, Pdzrn3, Per2, Phlda3, Pklr, Pla2g4a, Plau, Plscr1, Plvap, Poll, Ppp1r14a, Prmt2ip, PRSS43, Prune2, Ptgs1, Ptprc,
Pyroxd2, Rab40b, Rabl3, Rac2, Rapgef4, Rarres1, Rasgef1b, Retreg1, Rin2, Ripk3, Rnf125, Rtp4, Sardh, Scd, Sh3bp5, Slc13a4, Slc25a21, Slc25a25, Slc25a51l1, Slc2a5, Slc34a2, Slc43a1, Slc4a1, Slfn2, Slfn3,
Slfn5, Snx21, Socs2, Sox7, Spc25, Spin2b, Srxn1, Stambpl1, Tbx3, Tcf19, Thoc5, Thrsp, Tifa, Tk1, Tle1, Tmem176a, Tnfaip2, Tob2, Tom1l2, Tprn, Trib3, TRIM30E-PS1, Tsc22d1, Tspyl4, Tstd3,
Tusc3, Twnk, Tyms, Ugt2b1, Unc5cl, Usp18, Vbp1, Wee1, Xbp1, Xcl1, Xk, Zeb2, Zfp317, Zfp420, Zfp503, Zfp61, Zfp618, ZFP750

Gene set: 14d GMC
